# LJP007 HCC515 24H-XMD-885-10

Organism: Homo sapiens
Source: Enrichr library LINCS L1000 Chem Pert
Set type: genes differentially expressed after treatment with a drug or compound
Resource: https://clue.io/

Up-regulated or higher (117):
ABHD4, ADCY9, ALDH2, ALDOC, ARG2, ASMTL, ATP6AP2, BEX1, BLVRA, BNIP3L, BPGM, BTG2, BZW2, C2CD2L, CCDC92, CCPG1, CD9, CDK19, CITED2, CLU, COX7A1, CPNE3, CUX1, CYFIP2, CYP1B1,
CYP51A1, DDX3Y, DNAJC6, DUSP3, EHD3, EIF4G3, ELANE, ELOB, EMC3, ENTPD4, FAM53C, FHL1, FOXO3, FUCA1, G6PD, GABARAPL1, GDE1, GPX3, GREM1, GSTM3, H1-0, H1-2, H2AC25, H2AC6, H2BC12,
H2BC12L, H2BC21, H2BC5, H2BC6, H2BC7, H2BC8, H2BC9, H3C10, HBP1, HMGCR, HMGCS1, HSPB8, IDI1, IFI6, INSIG1, IRF9, KLHL24, LAMP2, LCN2, LGMN, LRP4, LRPAP1, LTA4H, ME1, MSMO1,
MSRB2, MYO6, NDUFA3, NEBL, NEU1, NPC2, PIK3R3, POLD4, PRAF2, PSAP, QPCT, RHOB, RNF11, RPS4Y1, RPS6KA2, S100A12, S100A9, SAT1, SC5D, SCD, SECISBP2L, SF3B5, SLC11A2, SOX4, SQSTM1,
STXBP1, STXBP2, TIPARP, TKT, TLR4, TM7SF2, TPP1, TSPYL5, TXNIP, UCHL1, UNC13B, VAMP1, VAT1, WASHC4, YPEL5, ZBTB18, ZSCAN18

Down-regulated or lower (162):
A2M, AEBP1, AK4, APOBEC3B, APOBEC3G, ARHGDIA, ASPN, ATAD2, BUB1, C1R, C3, CA2, CACYBP, CASP7, CAVIN1, CCL2, CCL5, CCNA2, CD69, CDC45, CDC6, CDCA4, CDK1, CDK2, CDK4,
CHEK1, CHIC2, CKS1B, CLEC2B, COL15A1, COL4A1, COL4A2, COL6A2, CXCL14, CXCL2, CXCL3, CXCL8, CYB561, DEK, DMD, DONSON, DSCC1, DTL, EGFR, EIF5, ELF3, EPCAM, ERAP2, ESRP1, F2RL1,
FABP5, FANCI, FCGBP, FEN1, FERMT1, FOSL1, FRZB, FST, GALNT12, GALNT3, GBP1, GINS1, GINS2, GUSBP11, GYPC, HLA-DQA1, HLA-DQB1, HMGB2, HMGCS2, HOXB7, HPGD, HSD17B2, HSPD1, ICAM1, IFI16,
IFRD2, IGF1, IGF2BP3, IGFBP3, IGFBP7, IGHD, IGHM, IGKC, IGKV1-5, IGKV4-1, IGL, IGLJ3, IGLL1, IGLL3P, INAVA, ITM2A, JCHAIN, KIF11, KRT19, LEF1, LUM, LYPLA1, MAD2L1, MAFF, MAP4K4,
MAPK13, MARCKS, MCM2, MCM3, MCM4, MCM5, MCM6, MDK, MUC5B, MXRA5, MYC, MYRF, NIBAN1, NREP, P3H2, PAICS, PCLAF, PCNA, PCOLCE, PDGFRA, PDLIM1, PDZRN3, PLAC8, PLEKHJ1, POSTN,
PPIF, PRIM1, PRPS2, PSPH, PYCR1, RAD51, RAD51AP1, RFC2, RFC4, RGS2, RRM2, SFRP1, SLCO4A1, SNAI2, SPARCL1, SPATS2L, SPINK1, SPRY2, SRPX, STRA13, TFDP1, THBS2, TLCD3A, TM4SF1, TM9SF3,
TMEM109, TNFAIP6, TOP2A, TP53, TPSAB1, TPSB2, TRIP13, TSPAN8, TYMS, USP1, WWTR1, ZWINT
